Ing2 KO mouse GSE18610 sample 3005
Mus musculus, Enrichr library Gene Perturbations from GEO

Study: GSE18610
Set type: genes differentially expressed after knockdown, knockout, mutation or overexpression of the named gene
Resource: http://www.ncbi.nlm.nih.gov/geo/

Up-regulated or higher (178):
Sat1, Thrsp, Cxcr4, Hp, Tph2, Chtf18, Ces5a, Dcn, Glb1l2, Sptbn4, Ly96, Rfc3, Aldh1l1, Cndp2, Nudt16, Adam7, Bdh1, Chaf1a, Snx15, Alas2, Hsd3b1, Or4c100, Alg8, Sardh, Ldaf1,
Ociad2, Ephx1, Lbp, Klf1, Pfkl, Il1r1, Scd1, Snord14e, Or51a39, Lipg, Mid1, Myof, Btg2, Atp10d, Faim, Il1bos, Plk2, Dbi, Wfdc13, Rrp9, 2610005L07Rik, Tshr, Chrnb2, Atp6v0a1, Hsd17b3,
Gask1b, E2f7, Wfdc15b, Map2k3, Rex1bd, Defb39, Kntc1, Bcat2, Crisp1, Tmem100, Gstp1, Ccdc80, Ucp2, Ntm, Apoc1, Yjefn3, Ceacam10, Gse1, Rasd1, Snord14d, Abca1, Gypc, Fads1, Spink8, Klb,
Pip5k1b, Mettl3, C330024D21Rik, Dhcr7, Man2a2, E330013P04Rik, Gpx3, Serpina3a, Brca2, Apobec3, Adh1, Slc38a1, Otulin, Aph1c, Tmem114, Ddr1, Meg3, Or51a25, Pgd, 1600014C10Rik, Slc7a8, Cmc1, Defb36, Creg1, Pitrm1,
Atg2a, Rnf128, Atp2b3, Cldn10, Ly6e, Sparc, Ca3, Stat2, Abcb5, Emp3, Cd52, Msmo1, Nmnat3, Rcn1, Gins4, Abca5, Acsl4, Or1f19, Col6a5, Serpina1f, Cdk14, Abhd1, Rrm1, Anxa5, Enpp1,
Farsa, Tcp11l2, Slc35f2, Serpina3n, Srgap2, Mgarp, Lama1, Gpr75, Rarres1, AY761185, Fabp4, Vcam1, Rps16-ps2, Lpo, Gss, Ltf, BC018473, Il10rb, Rplp1, Il13ra1, Ly6f, Zwint, Nabp2, Fah, Ccdc7a,
Ticrr, Tmem176b, Cuzd1, Cwh43, Or4c101, Ncapg2, Ptgr1, Aldh1a1, Defb22, Acer3, Erdr1x, Strip2, Tfpi, Eml4, Commd6, Egr1, Sirt2, Rnase12, Gdpd3, Serpina5, Cenpm, Nat8, Cyp11a1, Acss1, Sfi1,
Gnai1, Ngdn, Vnn1

Down-regulated or lower (422):
1700013H16Rik 1700073E17Rik 1700084K02Rik 1700091H14Rik 2010109A12Rik 2810032G03Rik 2900092C05Rik 3000002C10Rik 4921517D22Rik 4930402K13Rik 4930433I11Rik 4930448K20Rik 4930449I24Rik 4930465K10Rik 4930470P17Rik 4930483J18Rik 4930562C15Rik 4930578G10Rik 4932415M13Rik 4932416K20Rik 4933405O20Rik 4933409K07Rik 4933436I01Rik 5031410I06Rik A630010A05Rik
A630089N07Rik Abcb11 Abcg8 Abhd14a Abhd14b Adam21 Adam24 Adam26a Adam26b Adam30 Adam34 Adgrv1 Adh4 AF366264 Agtr1a AI429214 Akap14 Aldh3b2 Ankrd22 Ankrd7 Antxr2 Apobec4 Arl13a Asb4 Atp10a
Atp6ap1l BC027072 BC048502 Bola1 Bpifa6 Brcc3dc Btbd35f12 Btbd35f2 Btbd35f5 Btg1c Camk1g Cap2 Caps2 Capza1b Catip Ccdc110 Ccdc121rt3 Ccdc146 Ccdc178 Ccdc198 Ccdc54 Ccdc70 Cd200l1 Cd5l Cdca7l
Cdh2 Cdkl1 Ceacam2 Cerkl Cfhr1 Chrna5 Cimap1b Cimip1 Cldn34b4 Cldn34c1 Cldnd2 Cln6 Clxn Cmklr1 Cngb3 Ccr4 Cntn6 Cntnap2 Coa8 Col6a4 Coxfa4l3 Cpa5 Cpsf4l Cpvl Cpxcr1
Scp2 Cylc1 Cpn1 Cypt3 D730001G18RIK Dapl1 Dapp1 Dctn6 Ddit4l Defb11 Dhrs4 Dipk1a Dlg2 Dmtf1l Dock2 Dock5 Drc11 Dusp21 Dux Dyrk3 E330034G19Rik Eif1ad6 Eif2ak2 Ell Emilin2
Emx2 Epcam Epyc Eya4 Fa2h Fam124b Fam228a Faxc Fbxw18 Fcrla Fitm1 Fkbp7 Flt3 Frmd4b Galm Gbe1 Gdpd4 Gltd3 Gm10670 Gm12695 Gm14434 Gm20557 Gm20747 Gm20806 Gm20831
Gm21276 Gm21953 Gm3892 Gm3893 Gm4567 Gm4871 Gm4925 Gm5114 Gm5347 Gm5622 Gm5800 Gm5891 Gm614 GMCL1L Gnao1 Gnpda2 Got1l1 Gpat3 Gpr162 Gria4 Grin2d Grk3 Grtp1 Gsdmcl-ps Gzmn
H2ap H2bc21 H2bc22 Haus2 Hepacam Hepacam2 Herc6 Hfm1 Hmgcll1 Hook2 Hoxd3os1 Hspb7 Hyal6 Impdh2 Ing2 Inpp5d Iqcm Irak4 Irf6 Itga1 Itpk1 Jund Kcne3 Kcnip4 Kcnj9
Kcnmb4os1 Kcnu1 Klhl8 Klk1b22 Klk1b5 Krabd5 Lamp5 Larp6 Lce1c Lce6a Lgals2 Lhfpl3 Limk2 Lims2 Liph Lipo1 LOC100048884 Loxhd1 Loxl1 Lrp5 Lxn Lyrm7 Fez1 Macc1 Macir
Macroh2a2 Macroh2a3 Magea14 Mdga2 Meikin Mrm3 Mttp Muc1 Mup2 Mup6 Mup7 Myef2l Myo15b Naalad2 Ncs1 Ndst4 Nell2 Nfkbiz Niban1 Nipsnap3a Nkapl Nlrp14 Nlrp5 Nme6 Arc
Nprl2 Or14j9 Or2ak7 Or4k36 Or4m1 Or4n4b Or4q3 Or52u1 Pabir3 Pacsin1 Palld Pbp2 Pde2a Pex12 Pgap4 Phf11c Phf8l Pik3cd Pisd-ps3 Pla2g5 Plekhh2 Plekhn1 Plekho1 Plscr1l1 Plxdc1
Plxna2 Pnma1 Pnp2 Pp2d1 Ppef1 Ppfia2 Ppp1r2-ps7 Ppp3r2 Prim1 Prom1 Prps1l1 Prss21 Prss40 Tep1 Pgf Ptpra Ptprj Pus7l Pxt1 Rapgef4 Rcbtb2 Rd3 Rfx8 Rhobtb1 Riiad1
Rmdn2 Rnpep Rps6ka4 Rsph14 Runx1t1 Rusc2 Rwdd4a Ryr3 Samt1 Samt3 Satb2 Satl1 Saxo2 Saxo5 Scn7a Sec14l2 Sema4a Semp2l2b Sh2d7 Siglecl1 Slamf7 Slc22a15 Mup1 Slc25a2 Slc25a54
Slc34a2 Slc37a1 Slc67a1 Lat2 Slco3a1 Slfn5 Sly Smok2b Smpd3 Smpdl3a Snai2 Snord115 Snord116 Sp140 Spata31e5 Specc1l Speer4b Speer4d Spef2 Spin2j Spmip2 Sptb Srsy Ssty1 Ssxb3
Ssxb5 Ssxb6 Stap2 Stard13 Ston1 Svop Syce1l Tbc1d7 Tc2n Tcp11x2 Tenm3 Tesl1 Tm4sf19 Tm6sf2 Tmco5b Tmem150c Tmem202 Tmem225 Tmem243 Tmem59l Tomm20l Toporsl Trhde Trim12a Trim13
Trim30d Trim46 Trpv1 Tspan6 Ttc23 Tuft1 Usp51 Vmn1r114 Vmn1r126 Vmn1r132 Vmn1r139 Vmn1r142 Vmn1r149 Vmn1r151 Vmn1r152 Vmn1r157 Vmn1r158 Vmn1r224 Vmn1r246 Vmn1r43 Vmn1r93 Vmn2r107 Vmn2r59 Vmn2r87 Vstm2a
Wdfy4 Wdr88 Wmp Wwtr1 Zbtb25 Zdhhc11 Zfp13 Zfp239 Zfp260 Zfp458 Zfp474 Zfp57 Zfp667 Zfp759 Zfp87 Zfp93 Zfp937 Zfp943 Zfp951 Zkscan17 Zmat3 Zswim2
